pimethixene
Homo sapiens, DSigDB

Evidence: expression signature from Connectivity Map microarrays

Down in HL60 cells (1):
NFYB

Up in HL60 cells (2):
- POLH (DNA polymerase eta)
- ARMCX4 (armadillo repeat containing X-linked 4)

Up in MCF7 cells (7):
- ATF3 (activating transcription factor 3)
- BHLHE40 (basic helix-loop-helix family member e40)
- DDIT3 (DNA damage inducible transcript 3)
- DDIT4 (DNA damage inducible transcript 4)
- EGR1 (early growth response 1)
- JUN (Jun proto-oncogene, AP-1 transcription factor subunit)
- MAFF (MAF bZIP transcription factor F)
